Organism: Homo sapiens
Source: Harmonizome dataset LINCS L1000 CMAP Chemical Perturbation Consensus Signatures
Set type: small molecule perturbation
Association: gene-small molecule associations by differential expression of gene following small molecule perturbation
Measurement: gene expression by L1000 assay

Increased expression (5):
TICAM1 TRAPPC6A PROS1 SLC5A6 DFFA

Decreased expression (2):
- PGAP4 (post-GPI attachment to proteins GalNAc transferase 4)
- TLN2 (talin 2)

Set: bromperidol
